Fmr1 KO mouse GSE40630 sample 2419
Mus musculus, Enrichr library Gene Perturbations from GEO

Study: GSE40630
Set type: genes differentially expressed after knockdown, knockout, mutation or overexpression of the named gene
Resource: http://www.ncbi.nlm.nih.gov/geo/

Up-regulated or higher (354):
4833439L19Rik, Actr2, Adam10, Adipor1, Akt2, Akt3, Alas2, Aldh1a1, Ank, Anks1, Anp32e, Apol10a, Arf5, Arhgap10, Arl1, Arl2bp, Arl4a, Arpc5, Atg12, Atp5f1b, Atp5pd, Atp6-ps, Atp6v1d, Azin1, B3gat2,
BC005537, BC017643, BC052688, Bcl2l1, Bnip3l, Bpgm, Bpifa1, Brcc3, Bsg, Bzw1, C1galt1, Ca1, Ca2, Cacybp, Calcrl, Cald1, Canx, Capza1, Cat, Cbr2, Ccdc71l, Ccndbp1, Ccni, Cd24a, Cd81,
Cdkn1b, Ceacam1, Chac2, Chmp4b, Chp1, Cirsr, Clec1b, Clic4, Cnbp, Cnih1, Cnot4, Cntd1, Coa5, Cops2, Cox6c, Cpeb4, Creb1, Cript, Crlf3, Csde1, Ctse, Cxcr4, Cyp2f2, Dazap2, Dcaf12,
Dclre1b, Dcun1d1, Ddx5, Dek, Dennd10, Dennd4a, Dhx15, Dnajb4, Dr1, Dusp1, Dynll1, E2f2, Eef1a1, Eif1, Eif3j2, Eif5, Elk4, Eloa, Eloc, Endod1, Epb41, Epb42, Erdr1x, Evi5, Ezh2,
F930017D23Rik, Fam220a, Fcho2, Fech, Fgfr1op2, Fhdc1, Foxo4, Ftl1, Fundc2, Fxyd6, Gabarapl2, Galnt1, Gclm, Gdi2, Ggps1, Ghitm, Gm10653, Gm13363, Gm5471, Gm6812, Gm6981, Gm7334, Gnas, Gpbp1, Gpcpd1,
Gpx1, Gtf2a1, Gypa, H2ac10, H2ac19, H2ac23, H2ac7, H2bc13, H2bc23, H2bc3, H2bc7, H2bc9, H3c4, H3f5, Haus6, Hba-a1, Hba-x, Hbb-b1, Hbb-bt, Hipk1, Hipk2, HIST1H2AP, Hmga1, Hnrnpk, Hnrnpm,
Hnrnpu, Hnrnpul1, Hsp90ab1, Hspa8, Ift20, Ighv1-53, Igkv1-135, Irf7, Iscu, Isg20, Jund, Kdm7a, Kif15, Mpp1, Kif2a, Laptm4a, Lcn2, Ldlrad3, Lin54, Lmo2, Lsm12, Luc7l2, Ly6g6c, Malat1, Map1lc3b,
Map4k5, Mat2a, Max, Mbnl1, Mbnl2, Memo1, Metap2, Mier1, Mif, Mims2, Mir207, Mir692-1, Mkrn1, Mkrn1-ps1, Mmd, Mob1b, Mrps21, Ms4a1, Msl2, mt-Co2, Mtdh, Mthfd2, Nadk2, Ncoa4, Nek7,
Ngp, Npm1, Nptn, Nxpe2, Ogt, Otud5, Pabpc1, Paip1, Pbrm1, Pcdh20, Pde7b, Pi4k2b, Picalm, Pip4k2a, Plp1, Pnpla8, Pnrc1, Pnrc2, Ppp1cb, Ppp3cb, Prokr1, Psme3, Ptbp3, Ptp4a1, Ptp4a2,
Pttg1ip, R3hdm4, Rab10, Rab21, Rab22a, Rab2a, Rab5a, Rab5c, Ramac, Ranbp10, Rap1a, Rap1b, Rb1, Rbm3, Rfk, Rfx2, Rgs18, Rhag, Rhoj, Riok3, Rmnd5a, Rn18s, Rn28s1, Rnf10, Rnf11,
Rnf115, Rnf20, Rnf38, Rngtt, Rny3, Rock1, Rpl10, Rpl21, Rpl39, Rpl41, Rplp1, Rps2, Rsad2, Sarnp, Cd36, Scgb1a1, Scgb3a1, Sdcbp, Sec11c, Sec23a, Selenot, Serbp1, Serinc1, Serinc3, Serp1,
Serpinb10, Sh3bgrl, Sh3bgrl2, Sh3glb1, Slc16a10, Gda, Slc25a37, Slc25a39, Slc25a51, Slc43a3, Slc48a1, Slc4a1, Slc6a9, Slc7a5, Smim14, Smim7, Snap23, Snca, Snrpb2, Snx2, Sod2, Spop, Srp54a, St3gal5, Stap1,
Stip1, Stk17b, Stmp1, Stom, Sub1, Sumo1, Swt1, Tab2, Tbcel, Tcea1, Tent5c, Tfdp2, Tlcd4, Tlk1, Tmem123, Tmem50b, Tmod3, Tmx1, Tpm4, Tprg1l, Tpt1, Trim59, Trpc6, Tspan8, Tspyl1,
Tstd2, Txlng, Ubb-ps, Ube2b, Ube2d3, Ube2e3, Ube2h, Ube2l6, Ube2r2, Uba52, Ucp2, Uhmk1, Usp1, Usp15, Vapa, Vbp1, Vim, Vkorc1l1, Vopp1, Wdr83os, Xpo7, Ybx3, Yipf4, Yme1l1, Yod1,
Ypel5, Ywhah, Zbtb44, Zfp207

Down-regulated or lower (246):
Abtb1, Acap1, Acin1, Acsl1, Actn4, Aldh3b2, Aldoa, Alox12, Alox15, Ank1, Anxa5, Ap2m1, Arhgdia, Arhgdib, Arpc2, Arrb1, Atp2a3, AW112010, Banf1, BC048546, Bean1, Bin2, Blvrb, Bpifb1, Bsdc1,
Capn1, Cbr1, Ccl5, Cd2, Cd209a, Cd22, Cd3e, Cd3g, Cd52, Cd68, Cd82, Cd8a, Cdc25b, Cdr2, Cds2, Cers2, Chst12, Cnst, Coro1a, Cpt1a, Crebbp, Csf3r, Ctsw, Cul4a, Cyp2a5,
Dapl1, Ddb1, Dhcr24, Dmrtb1, Dnaja4, Dop1b, Dym, Dynlt1a, Ear1, Ear10, Ear12, Ecm1, Ehd4, Emc1, Esam, Fam117a, Fcgr4, Fcmr, Fermt3, Flna, Fmo3, Fmr1, Foxo3, Furin, Fxyd5,
Fzr1, Gapvd1, Gata1, Glul, Gm16551, Gm3579, Gm5069, Gp5, Gvin1, Gzma, Gzmb, H1f2, H2-Ab1, H2-K1, H2-L, H2-Q6, H2-Q7, H2-Q8, H2-T25, H2ac8, H3f3b, Hectd4, Hk1, Hmox1, Hs6st1,
Id2, Ifrd2, Igh-VX24, Il2ra, Il2rb, Inpp5d, Itga2b, Itgal, Itk, Itpkb, Katnal1, Klrb1c, Klrc1, Lat, Lck, Lcp2, Lef1, Limd2, Lingo3, Lrig2, Lrrc8c, Ly6a, Ly6c1, Lyz1, Lyz2,
Mast2, Mavs, Med12, Mela, Mff, Mfsd2b, Mink1, Mki67, Mpl, Mt1, Mt2, Psap, Mtmr3, Muc5b, Myh9, Myl12a, Myl12b, Myl9, Nefm, Nkg7, Cnp, Ear2, Nrdc, Oasl2, Ogdh,
Parvb, Pcp4l1, Pde5a, Peg10, Pf4, Pink1, Pirb, Plek, Pnpla2, Ppp1ca, Ppp2r1a, Ppp2r5b, Prkca, Prol1, Cap1, Psenen, Ptpa, Rab3il1, Rasa3, Rbm38, Rgs10, Rmc1, Rmrp, Rnasel, Rnf123,
Rnf14, Zfp36, Rnf19b, Rpl10l, Rpl18, Rpl6, Rpl8, Rsu1, Rtl8c, Rtn4ip1, S100a1, Sec61g, Selenbp1, Selp, Sfxn1, Shisa5, Slc10a4, Slc24a3, Slc6a4, Slfn1, Snord82, Snx15, Specc1, Sprr2a2, Sptb,
Mucl2, Add1, Steap4, Ston2, Stx11, Tapbp, Tbc1d10b, Tbx21, Tcf7, Tgfb1, Themis, Thy1, Tln1, Trak2, Trav7-4, Treml1, Treml4, Trim10, Trpc4ap, Tspan17, Tspan33, Tspo2, Tubb1, Tubb2a, Txn2,
Uba1, Ube2c, Ube2o, Ube2s, Ube3b, Ufsp1, Urod, Vcl, Vegfb, Vwf, Was, Wdr1, Wdr26, Wfdc17, Wfdc2, Wnk1, Zap70, Zfp36l2, Zfpm1, Zg16, Zyx
